Organism: Mus musculus
Source: Enrichr library HDSigDB Mouse 2021
Set type: gene signatures collected for Huntington's disease research
Resource: https://www.hdinhd.org/

Genes (294):
Aacs, Abcc1, Abcg2, Abhd5, Acaa2, Acacb, Acot1, Acot10, Acp5, Acsl1, Acsm3, Acss2, Acta2, Adgrg1, Adgrl4, Adig, Adm, Ahcyl1, Ak2, Alas1, Aldh1l1, Aldh2, Ank3, Ankrd13a, Ankrd2,
Anxa11, Anxa4, Anxa6, Apcdd1, Apmap, Apoc1, Aqp4, Arhgap6, Arpc5, Arpp19, Asns, Asph, Aspn, Atad3a, Atox1, Atp1a2, Atp1b1, Bcar3, Bcat2, Bckdha, Bgn, Bscl2, Btg3, Bzw1, Calml4,
Casq2, Cast, Catsper2, Ccn3, Ccnd2, Cd68, Cdo1, Cebpa, Chpt1, Cibar1, Cidea, Cidec, Clic4, Clmn, Clta, Cluh, Cmpk1, Coasy, Comt, Coq8a, Coro1b, Cox6a1, Cox8a, Crip1, Ctdspl,
Cttn, Cul4b, Cyb5b, Cyb5r3, Cyth1, Dap, Dap3, Dbi, Dbndd2, Ddt, Ddx46, Dgat1, Dgat2, Dhrs11, Dhrs4, Dusp7, E2f8, Echs1, Egln3, Eln, Enc1, Enpp2, Epb41l2, Evc, Exoc6,
Ezh1, F2r, Fads1, Fah, Fbxo9, Fen1, Fibin, Fip1l1, Flnc, Fndc1, Foxo1, Fxyd5, Fxyd6, Galt, Glud1, Glul, Gm2a, Gna13, Gnmt, Got2, Gpt, Gpx8, Gramd1a, Gsta13, Gstk1,
Gstz1, Gucd1, Gys1, Gys2, H2ac19, H2ac20, H3c13, Hacd2, Hibadh, Hipk1, Hpd, Hsd17b12, Hspb1, Hspb7, Idh1, Idh2, Idh3b, Idnk, Ifitm2, Igf2, Igfbp4, Inca1, Inpp5k, Ivd, Kcnj8,
Kmt2a, Kyat3, Lamp2, Lgals3, Lipe, Lmcd1, Lmna, Lmod2, Lpl, Lrg1, Lrp1, Ltn1, Map2k3, Map3k6, Map4k3, Mc2r, Meg3, Mgll, Mgst2, Mgst3, Mid1ip1, Mmp2, Mpzl2, Mrap, Mrpl28,
Mrpl41, Mrps35, Mtch2, Mvd, Myh3, Myl12b, Myo1b, Nat9, Nedd4, Ninj1, Nnmt, Nnt, Nrap, Nudt16, Nudt7, Odf2, Orm1, Ormdl3, Osbpl1a, Pcbd2, Pck1, Pde8a, Pdlim1, Pex16, Pex3,
Pgp, Phb2, Phka2, Phldb1, Phyh, Phyhd1, Phykpl, Pik3r1, Pitpnm1, Pla2g12a, Plin4, Pmm1, Pmp22, Pnn, Pnpla2, Postn, Ppp2ca, Prdx2, Prdx4, Prg4, Prkd1, Prodh, Psat1, Ptgis, Pxmp2,
Pygl, Rab11fip5, Rab34, Ramp2, Rbck1, Rbp4, Reep5, Retn, Rhoa, Ripor1, Rps6ka3, S100a10, S100a4, Sdf4, Sdhaf1, Selenbp1, Sema7a, Serhl, Sfxn1, Sh2b2, Sh3bgrl3, Sin3b, Slc1a3, Slc1a5, Slc24a3,
Slc25a10, Slc25a35, Slc25a5, Slc2a1, Slc38a3, Slc41a1, Slc43a3, Slco3a1, Sln, Smarcd2, Smtnl1, Sorbs1, Spg21, Spock2, Sptan1, St3gal5, Stx2, Sult1a1, Tagln2, Tango2, Tgfbi, Tgm2, Timp4, Tmed2, Tmem176b,
Tnfrsf1a, Tns1, Tns2, Tnxb, Tomm20, Tpr, Tst, Ubqln1, Ucp2, Ugt1a1, Ugt1a5, Ugt1a9, Uvrag, Vegfd, Vim, Vipas39, Wbp1, Ywhab, Znrf2

Set: Genes Up-Regulated In Expression In Quadriceps Muscle Of Clcn1 Null Myotonic Dystrophy Mice (MOE430A Array) GSE14691
Study: GSE14691
